Organism: Mus musculus
Source: Enrichr library Gene Perturbations from GEO
Set type: genes differentially expressed after knockdown, knockout, mutation or overexpression of the named gene
Resource: http://www.ncbi.nlm.nih.gov/geo/

Up-regulated or higher (344):
mt-Co3 B2m Hexb Rpsa Gsdmc Rpl6 Rpl24 Rpl13 Adamdec1 Prdx5 Eeig1 Rapsn Gsto1 Mcl1 Lrrc19 Rgs2 Rps6 mt-Co2 Tspan3 Mxd1 Rps7 Ndufs3 Rpl8 Slc37a2 Myo1a
Ly6e Rtp4 Rpl37a Fam3d Cbr1 Hpgd H4c3 Rps5 Tmem171 Rps16 Pak4 Nts H2bc1 Tgm3 Gpa33 Sun2 Rapgefl1 Uqcrc1 Acer1 Ppp1r1b Fxyd4 Fau Actg1 Slc12a2 H2ac1
Kyat1 Zfp622 Btg1 Jund Hmgcs1 Mindy1 Mfsd2b Cst3 Chga Qdpr Lgals3bp Cyc1 Vdr Hspa8 Irgm1 Hemgn Plbd1 Rbm5 Kars1 HLA-DMB Aldh1a1 Selenow Nucb1 S100a14 Ugdh
H2bc15 Noct Cyp2s1 Rassf7 Upp1 Cdhr2 mt-Atp8 Cd74 Atp5mc2 Pttg1ip Atp5f1a Plin2 B4galnt2 Evpl Papss2 Hadh Abcb1b Cisd3 Ugt1a6a Txndc5 Tnip1 Smagp Dbp Cct2 Cdhr5
Gpt H2ac12 Eps8l3 C1ORF54 HLA-E Ttc38 Tef Sp110 Nr2f6 Csrp2 Rpl15 Prr15l Reg4 Fam98c Spag7 Rpl3 Vil1 Krt19 Cox4i1 Copa Serpinb6a Sema4c Aspg Ccnd2 Eaf2
Cdipt Psap Mtch1 Serf2 Aldh2 mt-Nd1 Fam234a Mgst2 Sod1 Id1 Eci1 Kcne3 Krt8 Prelid1 Atp1b1 Taldo1 Abcc3 Tle5 Glrx Idh3a Stmn1 Hnf4a Aqp1 Gcnt3 Best2 Eef1d
Hadhb Rps9 Cox7a1 Prpsap1 Stard10 Vdac1 Pisd Tmem59 Cldn15 Rpl9 Atp5f1b Plcb3 mt-Co1 Eef2 Itm2b Klf5 Tnni1 Rnpepl1 Edf1 Eef1a1 Ndufb7 Npm1 H2aj Med16 Acaa1a
CYP2C9 Tpt1 Hgfac Gpx2 KIAA1751 Tmc4 Rps17 Plxnb2 Idh3b Pdlim1 H2ac20 Psmb9 Clta Cela1 Rpl4 Rps2 Ccl5 Plec Fabp6 Tapbp Psme1 Hmgb2 Rad51c Isg15 Acly
Rnf186 H1f2 Eif3f mt-Nd4l Gna11 Lsr B4galt1 Mpzl2 Gjb3 Psmb8 FTL Rps20 Gstp1 Pparg Klkb1 Hkdc1 Selenbp1 Rpl12 Gzma Clec10a Rplp2 Ca2 Suclg1 S100a16 H4c1
Nupr1 Fth1 Ddit4 Ctsh Rpl28 Slc20a1 Ctss Slc40a1 Synrg Oasl2 Aldh1b1 Tsc22d1 Tst Psmb10 Rpl18a Psme2 CYP2C18 Hsp90ab1 Wdr31 Selenom Rack1 Raver1 Abcb4 Tap2 Sgk1
Ech1 Rps23 Rpl32 Dcaf11 Ergic3 Eno3 Scamp2 S100g Nmur2 Hoxb6 Tmbim6 Klc4 Ogdh Tax1bp3 Spint2 Lamp1 Jchain HLA-DQB1 Cox7a2l Tmem45b Tff3 Epb41l4b Oaz1 Pck1 Creb5
Mrpl12 Acaa2 ZNF408 Rpl10a Eno1 Gnb2 Tax1bp1 Txnip Lgals4 Anapc2 H4c8 mt-Nd2 Spint1 Ca1 Ccdc138 Ogfr HLA-DQA1 H2ac14-ps Dynlrb1 ADH1C Epcam Cox8a Rps26 Aco2 Atp5f1d
HLA-F Rap1gap Hoxb13 Mgst1 Wwp2 H2ac4 Rpl31 Tmigd1 Gne Pkdcc Selenop Gbp2 Plpp2 Mpst H2ac11 Mapk3 Errfi1 Ano1 Pgm1 Luc7l2 Pbld1 Rps15 Tmem98 Tpi1 mt-Atp6
HLA-DRB5 Gapdh Pdzk1ip1 Atp12a Ndrg2 mt-Nd4 Rpl19 Ets2 Npc2 Max Ubtf Hacd3 Apoe HLA-A Rps8 HIST1H2BI Perp Rps19

Down-regulated or lower (256):
Aadac, Dcc, Abhd4, Acad11, Acox1, Acss1, Acta2, Actb, Actg2, Actn4, Actr3, Adipoq, Adipor2, Agpat4, Agr2, Ahcyl2, Ak2, Akr1b10, Alas1, Aldoa, Ang, Anxa1, Anxa2, Ap1s1, Aqp4,
Aqp8, Arl1, Arpc1b, Arpc2, Atp10b, Atp5if1, Atp5mk, B3galt5, Bcl3, Bfar, Blnk, C11ORF70, C3, C5ORF15, Ca4, Cabp5, Capg, Capn2, Ca3, Casp4, Cavin1, CCL21, Cd164, Cd2ap, Cd38,
Cd63, Ceacam1, Cebpd, Cfd, Cgref1, Chchd2, Chgb, Clca1, CLCA4, Cldn8, Clic1, Clu, Cnn1, Col1a1, Col1a2, Col3a1, Cox5a, Cox6a1, Coxfa4, Cpe, Cplx2, Crip1, Cs, Csf3r, Csrp1,
Cttn, Cyb561, Dcaf12l2, Dcn, Dgat2, Dmbt1, Dpep1, Dstn, Duoxa2, DYNLT1, Eeig2, Eif2s2, Eif3l, Elovl6, Ermn, Ezr, F10, Trf, Fabp4, Fat1, Fcgbp, Fdps, Flna, Fn1, Fxyd6,
Gab3, Gabarapl1, Galnt12, Gars1, Gcm1, Ggh, Gla, Glul, Cycs, Gmds, Gng5, Golm1, Golph3l, Gprc5a, Grem1, Gsn, Guca2a, Hao2, Hdac1, Higd1a, Hk2, Hmgcl, Hoxa7, Hsp90b1, Hspa5,
Hspb1, Il18, Klf3, Klf4, Krt18, Krt20, Lgals1, Lsp1, Lum, Mat2a, Mboat1, Mep1a, Mep1b, Mgp, Mrpl52, Mrps6, Ms4a8a, mt-Nd3, Mtif2, Muc13, Muc3a, Myl6, Myl9, Myo1d, Nans,
Nos2, Npdc1, Parm1, Pcolce, Pdgfa, Pdia6, Pgp, Pgs1, Pigr, Pinx1, Plac8, Pnma2, Prdx6, Prkacb, Prkci, Prom1, Psma2, Ptp4a2, Tns1, Reg3a, Reg3g, Rep15, Retn, Retnlb, Rhoc,
Rnf128, Rpl14, Rpl36al, Rpl37, Rplp0, Rpn1, Rps14, Rps15a, Rps24, Rps27a, Rps27l, Rps29, Rs1, S100a10, S100a6, Saa1, Sat1, Scd1, Scin, Sec24c, Sec61a1, Sec61b, Sec61g, Selenof, Sem1,
SERPINB1, Serpinb5, Sfr1, Sgk2, Sil1, Slc25a4, Slc26a3, Slc35b1, Slc35c1, Slc39a4, Slc67a1, Slc9a3, Smpdl3a, Snap25, Socs3, Sox5, Sparc, Sparcl1, Spink1, Spink4, Sqor, Sra1, St3gal3, St6galnac6, Stap2,
Sult1b1, Sycn, Tagln, Tagln2, Thbs4, Tifa, Timm8b, Tm9sf2, Tmed10, Tmed3, Tmem139, Tmem37, Tmprss4, Tpm3, Tprkb, Tpsg1, Trpm6, Tspan13, Tspan8, Tuba1a, Tuba1c, Tuba4a, Tubb4b, Txn1, Ubc,
Vash1, Vps28, Wtip, Xbp1, Zdhhc13, Zg16

Gene set: Stap2 KO mouse GSE48543 sample 2830
Study: GSE48543
